Piretanide
Homo sapiens, Enrichr library LINCS L1000 Chem Pert Consensus Sigs

Set type: genes differentially expressed after treatment with a drug or compound
Resource: https://maayanlab.cloud/sigcom-lincs/#/Download

Up-regulated or higher (248):
PRKACB, GAL, BHLHE41, SLC39A8, ID4, PCNA, ENO1, SLC1A1, FABP4, ALDOB, CHL1, SCGB2A2, SEMA6A, CCNB1, ORC1, HBD, CDH1, MMD, BCL2A1, TREM1, PSMB9, WASHC4, PTEN, PFKFB3, TAC1,
S100B, MPPED2, PLIN2, TMEM176A, CCNB2, ZFP36L2, NLGN4X, AK4, PRKCA, YEATS4, CXCL3, MDFIC, TMEM100, CXCL8, CYTL1, GBE1, CXCL12, BEX3, ADD3, PAPSS2, MARCKS, CXCL5, SLC26A3, S100A10, PPBP,
CLIC4, CDO1, LXN, MT1F, ATP1A2, ADIRF, MREG, FZD7, PSMB8, MTHFD1, CXCL14, PBLD, CDCA8, GNAQ, ZBTB20, ZIC1, SYT11, PLCB1, LYPD1, ADAT1, NANOG, HMGN5, SORL1, FGF1, ADGRG2,
CDC14B, PMP2, BTN3A2, ARPC5, UCHL1, SELL, LPAR1, RGS1, CPS1, RPA3, GMFB, RHOBTB3, GAP43, PRKD3, ERAP1, TUBB2B, NSG1, DNAJC12, SRPX2, ANPEP, TCIM, PCOLCE2, SPP1, PLCB3, IFRD2,
NTRK2, C5AR1, CAMK2N1, IRS2, SLC39A14, TSPAN12, ADH1B, GATM, PLP1, POLR3G, MT1E, NQO2, PLA2G2A, CEMIP, BCAT1, NAP1L3, AQP9, COPZ2, MT1HL1, PNKP, BEX1, ARNT2, SLC2A5, CDKN2C, CXADR,
PPP2R2B, SCRG1, GLCE, PHLDA1, CYP4A11, CD36, TRMT5, ENPP1, CD96, TNFAIP6, CYBA, OLFM4, CCND1, AMT, LRRN3, MT1X, NELL2, TMEM176B, THBS1, BAALC, HTATIP2, IL17RB, GRIA2, PPIP5K2, GGH,
SCG3, SLC26A2, ZG16, SAMSN1, PAH, ABCA8, SPARC, TIMP4, CLC, KIF14, DCLK1, SPOCK2, PAN2, SCG5, ARG1, MINPP1, ERAP2, ENPP4, IVNS1ABP, FCGBP, MFAP3L, TUBB2A, PON2, FKBP1B, CTNNA2,
PBK, MT1H, CEACAM1, CHI3L2, FKBP11, RIDA, TFPI2, SCG2, CYTIP, MMP1, RCN1, PCK1, CLDN8, LY75, UGT2B28, MEOX2, TOX, NEFH, CA2, INSM1, PNMA2, CYP1B1, PCSK1, PLTP, GINS1,
HMMR, MT1G, PTX3, PDZK1, AOC1, EPCAM, PAQR3, CBFB, CPT1A, MT1M, SPINK2, ASCL1, L1TD1, FZD3, NRCAM, SLC4A4, TCEAL2, CARMIL1, PLPBP, FERMT1, DHFR, NPY1R, ERLIN2, ITM2C, DUT,
ROBO1, FABP1, ACTA2, OGDHL, IGFBP5, GJA1, LPL, MARCKSL1, VCAN, CLU, PITPNC1, CNR1, CCNF, MIA, GSTO1, GPM6B, PLGRKT, DCK, BUB1, ATP1A1, SH3BGRL3, ADA2, CXCL2

Down-regulated or lower (244):
FOXF1, RAMP1, SMAD7, GATA6, SRC, PLXNA2, MYBPC2, C2, EIF2S3, MAOA, GSDME, GALE, OXA1L, POLR2I, GABRE, EIF1AY, DHRS2, GPR87, CCL18, DPT, SFTPC, IL6ST, HLA-DMB, TNNC1, GSN,
PDLIM7, KRT6A, BIK, JUP, AMDHD2, PLD3, ASNS, ARHGEF12, KCNS3, MICALL1, TTN, GSTA4, HLA-DPA1, ALDH1A3, CFD, CRTC3, SLC29A1, TNNT1, PPP4R3A, STK26, NPC1, SC5D, S100A2, CXCL10, TMEM259,
SFTPB, NAGK, DES, TUFT1, CTSH, CUX1, BPIFA1, SPRR1A, LMO4, NXN, PAK1, KCNJ2, TLE5, HLA-DQA1, ELK3, TBX3, KCTD5, GNA11, SMYD3, TNFAIP2, IL1RN, DUOX1, VWF, SFRP1, TRIB3,
NPTXR, NOTCH1, APOD, GNAI1, TRIM16, CLEC2B, KDM5D, PGGHG, AXL, STAT3, HLA-DPB1, CD9, GNMT, LRIG1, TGFBR2, SRCAP, MUC5B, CEBPG, RPS4Y1, C1QA, FUCA1, ELF4, SH3GLB2, BLNK, EPHX1,
MYO5C, PLPP2, SERPINB3, MMP11, AKAP13, RYR1, NKG7, SAMHD1, HGF, ABR, IFI44L, SLC1A4, EPHA2, YME1L1, ATP6V1D, COL4A5, LDB3, ACSL3, HMGCS1, MNAT1, ITPR1, COL15A1, GPRC5A, CDH13, CASP2,
EPAS1, MPZL2, SVIL, TPPP3, MAP3K1, POR, XAF1, TGFB1, SLIT2, KLK11, COXFA4L2, ALDH1A1, NKX3-1, PDP1, NGDN, AAMDC, OSMR, UVRAG, PTK7, RABEP2, MB, TRPM4, IRF9, CTSL, CD40,
RNF167, TPSB2, NUPR1, MYL1, EFHD2, RGCC, MYH11, HDAC5, GAB2, COL4A6, GADD45A, SQLE, PRSS8, SFTPD, TACC2, MTCL1, ADRB2, GLUL, RRAD, APOE, HMOX1, MAPK1, MAZ, CNPY3, LIMCH1,
IDH3A, PDLIM5, SCGB1A1, KRT13, CARD10, MEF2C, KCNJ15, ALCAM, KLK10, NUSAP1, GPNMB, MAGEA3, SMTN, PRKCZ, MICAL2, IPO13, RSRC2, COQ8A, PTP4A3, S100A7, GPC3, STC1, TCF4, KDM7A, CKM,
TBC1D9, SHC1, XCL1, TPSAB1, SPRR2B, HSPB8, IKZF1, MAGEA12, CLGN, PPL, HSPH1, SLC38A1, TNNI2, CLNS1A, ABCG1, VTCN1, SPRR3, TIMP1, GOT1, PITX1, ACTN4, PBXIP1, CHIC2, IFIT1, ARHGEF4,
PLAAT3, CLCA2, CXCL9, SLC7A8, SPRR1B, KLHL41, GEM, NEU1, R3HDM4, TRAFD1, DUSP10, ALDH1A2, ISG15, CLN3, CYP4B1, LCN2, STC2, MAGEA6, PGC
